Set: tolazamide-2842
Species: Homo sapiens
Database: Harmonizome dataset CMAP Signatures of Differentially Expressed Genes for Small Molecules
Set type: small molecule perturbation
Association: gene-small molecule associations by differential expression of gene following small molecule perturbation
Measurement: gene expression by microarray

Increased expression (100):
GCNT1, TMEM63A, LIMCH1, MED18, MAPK8IP3, FBXW4P1, HMGCS1, CCDC9, TMC6, ZC2HC1C, PAX5, CA4, NCOA2, SYMPK, ALPK1, PPP1R10, JUN, ZNF41, KLHL22, CBL, TGM2, TTLL5, CSF2, MCC, PIP5K1A,
NPC1, PVR, EHBP1L1, CACNA1I, OR2B6, SMAD5, CLN8, OGA, IFIT5, RALGPS2, BUB1, ATP11A, PHC3, SUZ12P1, WDR76, ATM, MTUS1, ETV5, MTCP1, ACTG2, REPS1, SETD2, ACVR1B, ZNF652, CXCR4,
BLTP3B, AGFG1, WNK1, ARHGAP35, CERS4, FGFR2, IL6ST, SRRT, FLCN, RBPMS, TNKS2, TNFRSF25, FLJ11710, RAD23B, COL11A2, GTF2H3, SGCB, XRCC2, RNFT1, KLHL24, NFX1, LRP2, LOC729164, ATP6V1C1, GNL3L,
SEC22A, RAB6B, CFLAR, LRRFIP1, DMXL2, MAX, UBQLN4, IFI6, CBX8, BMP8B, BAZ1B, TEP1, TBC1D30, FGFR1, PPIL2, FAM30A, SIDT2, GRM1, RHPN1-AS1, ICA1, PRKACA, TAF1, CASP2, ATF7IP, GINS4

Decreased expression (98):
- SLC12A5 (solute carrier family 12 member 5)
- ENTREP1 (endosomal transmembrane epsin interactor 1)
- TOP6BL (TOP6B like initiator of meiotic double strand breaks)
- IREB2 (iron responsive element binding protein 2)
- DYNC2H1 (dynein cytoplasmic 2 heavy chain 1)
- GNB1L (G protein subunit beta 1 like)
- METTL16 (methyltransferase 16, RNA N6-adenosine)
- POLR1G (RNA polymerase I subunit G)
- CHRM3 (cholinergic receptor muscarinic 3)
- SCML2 (Scm polycomb group protein like 2)
- EVPL (envoplakin)
- PRELID3A (PRELI domain containing 3A)
- MTA2 (metastasis associated 1 family member 2)
- ARC (activity regulated cytoskeleton associated protein)
- MOSPD3 (motile sperm domain containing 3)
- SLC44A1 (solute carrier family 44 member 1)
- ARHGEF10L (Rho guanine nucleotide exchange factor 10 like)
- MYO1E (myosin IE)
- SCN1B (sodium voltage-gated channel beta subunit 1)
- ZNF639 (zinc finger protein 639)
- DGAT1 (diacylglycerol O-acyltransferase 1)
- CEP72 (centrosomal protein 72)
- PHEX (phosphate regulating endopeptidase X-linked)
- MAN2C1 (mannosidase alpha class 2C member 1)
- H4C4 (H4 clustered histone 4)
- SOX12 (SRY-box transcription factor 12)
- MMP15 (matrix metallopeptidase 15)
- SLC25A28 (solute carrier family 25 member 28)
- WDR33 (WD repeat domain 33)
- RAB30 (RAB30, member RAS oncogene family)
- LOC390998
- IGFBP6 (insulin like growth factor binding protein 6)
- MVP (major vault protein)
- TRNAU1AP (tRNA selenocysteine 1 associated protein 1)
- PLD3 (phospholipase D family member 3)
- TTC33 (tetratricopeptide repeat domain 33)
- VEGFC (vascular endothelial growth factor C)
- ZKSCAN3 (zinc finger with KRAB and SCAN domains 3)
- GPR27 (G protein-coupled receptor 27)
- CTDP1 (CTD phosphatase 1)
- OLFML2A (olfactomedin like 2A)
- TRPV1 (transient receptor potential cation channel subfamily V member 1)
- AP4M1 (adaptor related protein complex 4 subunit mu 1)
- NALF2 (NALCN channel auxiliary factor 2)
- C19orf73 (chromosome 19 open reading frame 73)
- CRABP1 (cellular retinoic acid binding protein 1)
- ARHGEF17 (Rho guanine nucleotide exchange factor 17)
- FAAP100 (FA core complex associated protein 100)
- CDK3 (cyclin dependent kinase 3)
- SLC68A1 (solute carrier family 68 member 1)
- B4GALT2 (beta-1,4-galactosyltransferase 2)
- MTG1 (mitochondrial ribosome associated GTPase 1)
- IRF1 (interferon regulatory factor 1)
- DNMT3A (DNA methyltransferase 3 alpha)
- ZDHHC14 (zDHHC palmitoyltransferase 14)
- MAST3 (microtubule associated serine/threonine kinase 3)
- LYRM9 (LYR motif containing 9)
- NLRX1 (NLR family member X1)
- CALCOCO1 (calcium binding and coiled-coil domain 1)
- CLCN2 (chloride voltage-gated channel 2)
- DNAL4 (dynein axonemal light chain 4)
- JMJD4 (jumonji domain containing 4)
- FUZ (fuzzy planar cell polarity protein)
- CIC (capicua transcriptional repressor)
- ARHGDIG (Rho GDP dissociation inhibitor gamma)
- PRSS22 (serine protease 22)
- TNFSF9 (TNF superfamily member 9)
- SHROOM2 (shroom family member 2)
- GK3 (glycerol kinase 3)
- GEMIN8 (gem nuclear organelle associated protein 8)
- KLHL25 (kelch like family member 25)
- PAIP2B (poly(A) binding protein interacting protein 2B)
- PLA2G3 (phospholipase A2 group III)
- TCTN2 (tectonic family member 2)
- NRGN (neurogranin)
- PRPH (peripherin)
- KIAA0513 (KIAA0513)
- WDR18 (WD repeat domain 18)
- ZNF606 (zinc finger protein 606)
- KLK5 (kallikrein related peptidase 5)
- POTEKP (POTE ankyrin domain family member K, pseudogene)
- FOXI1 (forkhead box I1)
- TMEM209 (transmembrane protein 209)
- SGCG (sarcoglycan gamma)
- ZNF205 (zinc finger protein 205)
- FCHO1 (FCH and mu domain containing endocytic adaptor 1)
- KCTD2 (potassium channel tetramerization domain containing 2)
- SLC67A1-AS (SLC67A1 antisense RNA)
- BBC3 (BCL2 binding component 3)
- GALK1 (galactokinase 1)
- C5AR2 (complement C5a receptor 2)
- TRIM66 (tripartite motif containing 66)
- CA11 (carbonic anhydrase 11 (inactive))
- VWA1 (von Willebrand factor A domain containing 1)
- CAMK1 (calcium/calmodulin dependent protein kinase I)
- PLOD1 (procollagen-lysine,2-oxoglutarate 5-dioxygenase 1)
- GRAMD4 (GRAM domain containing 4)
- GIT1 (GIT ArfGAP 1)
